BRD-K15523383
Homo sapiens, Harmonizome dataset LINCS L1000 CMAP Chemical Perturbation Consensus Signatures

Set type: small molecule perturbation
Association: gene-small molecule associations by differential expression of gene following small molecule perturbation
Measurement: gene expression by L1000 assay

Increased expression (184):
NAA40, ABHD14A, SURF1, CCDC106, CDKAL1, RAB1B, VPS51, LCN2, STX8, WSCD1, ARPC4, FIBP, NDRG3, PHF1, TCEA2, ZSCAN12, TBCCD1, PDSS2, CLCN4, VPS4A, REX1BD, EXOC3, CERK, ANAPC2, GPATCH3,
IPCEF1, DRC8, KBTBD4, MACROD1, ZNF580, ZNF785, SPHK2, C11orf68, SMARCD1, MEPCE, ASPSCR1, TMEM222, ASB13, APEX2, DCPS, FAM50B, STAG3L4, CXCL6, SPATA20, SKIC2, ERBB2, SIM1, GTPBP8, S100A13, EIF2D,
PATZ1, HMGN2, C12orf43, PIGQ, TAX1BP3, SLC25A11, ERAL1, LYRM4, PKIG, PACS2, PAPOLG, CXCL2, EIF2B4, RAB26, APBA2, LZTR1, COX16, ATPAF2, MMP9, NCBP3, NDUFB7, VASH1, MPP3, MMP2, EPPIN,
ZNF813, ZNF45, SCAND1, ZNF544, RASSF8, TOP3A, SF3A3, TCEAL4, SPAG7, JUND, PGAP3, HMGN3, BRS3, SNX6, PIGV, TTC38, GPN1, FBXL15, COX10, GFOD3P, TRAPPC12, LUZP1, SCN1B, NELFB, RMND5B,
IRF2BP1, ZNF764, PCGF2, NUDT1, ZNF142, CRTAM, S100A12, EXO5, BRD9, OLFM4, PARL, USF2, CRTAP, USP48, PDCL, NACA2, BRINP1, CXCL1, SPAG11B, BANF1, EMC1, SPATA6, MED27, SNRNP35, MYL9,
ARL2, SARS2, MRPL2, SEMG2, ARMCX6, DDX6, PIP5K1C, PRR5, PFDN5, MYT1, EDDM3A, TLE2, RAE1, BAG5, BABAM1, CYP2A13, ING3, ADAM7, ZBTB17, AGO1, FYN, USE1, FAHD2A, TUBD1, PTGDS,
PRL, PIMREG, CHRD, BAG6, WDR13, VIPAS39, TUBGCP3, C1orf216, DACH1, PHC2, CENPT, SGF29, TNP1, GSTCD, FAM3A, DENND2B, UBXN6, MARCKSL1, MIR124-1HG, DSN1, CA11, LINC00339, AGBL5, ZNF174, MAP3K20,
C1QTNF1, PPP1R11, PIGT, MPHOSPH9, BRD3OS, CEP295, TBL3, ZDHHC4, AIM2

Decreased expression (225):
CDK2, CASK, UBE2A, PDE8A, AP3B1, ME2, HSP90AA1, AZIN1, SH3BP5, CLIC4, TAF4B, TMED10, NCBP1, ANKS1B, MRPL18, ZNF654, TCP1, PRNP, LRRFIP1, SMARCA5, HSPA9, HPGD, EMC2, NUMB, IARS1,
HSPH1, SYPL1, RAB1A, RASGRF1, WNK1, SRSF1, ITGA6, PCSK6, TRAM1, PTTG1IP, ASAP1, ATP6V1C1, ESRP1, IQGAP1, THOC2, HSPA4, VAMP7, RPRD1A, NFYA, CANX, SLBP, UBR5, ETFA, ARHGAP32, SEC23IP,
ATRX, FLNB, DAPK1, GNAQ, PPP2CA, CDK7, STRN, CTDSPL, EIF3E, CAB39, MAPK8, ADCY7, OPTN, SQLE, CAV1, TJP2, SMAD4, GNAI3, FAM120A, SLC27A6, UBE2H, CTNNAL1, LRP12, HNRNPF, DNAJB9,
AKAP17A, NTSR2, TMEM40, OGT, DCTD, MAB21L4, SERP1, MBD2, WDR91, RUFY2, ZNF207, USP34, TXNL4A, TIMM23, CD164, SGPP1, HSPA6, CD47, RAB3GAP2, XRCC5, FBXW7, SMARCC1, RALB, HSPE1, PDE4DIP,
FZD6, KHDC4, TRA2A, USP4, C1orf116, CAPRIN1, RPSA, PDE4B, SIRPA, NAA35, ELOVL5, SLC39A6, SP100, RGS10, EPRS1, UBE2B, IFT57, GORASP2, BICD2, SLC31A2, TPP2, CCT5, STK4, KTN1, ATAD2,
GNL3, DUSP11, N4BP2L1, RPS6KA3, GFPT1, TAOK3, TJP1, MTDH, UBXN4, MIA, PELI1, EIF2S2, COPB1, NIPBL, PKP2, TMEM230, CDC123, BMPR2, RANBP9, LRIG1, AFF4, UTRN, COPB2, WASHC5, RPGR,
SEL1L, HIGD1A, EIF4H, ABCD3, PHKB, SERTAD2, SLC1A4, SPAG9, RPS6KA5, DNAJA1, MYB, MAFG, CTNNA1, ELF1, ARFGEF2, TM2D3, ACLY, PPP1R3C, CHMP2B, MATR3, KRT2, ACAA2, PTPRR, RANBP2, TFG,
GLUD2, SEC61B, PDIA5, SOS1, BNIP2, ISOC1, FA2H, PDCD6IP, TCEA1, ZFR, ZC3H15, ARPC2, HSPD1, YWHAB, RPS23, RMND5A, POLR2K, COL17A1, PAPSS1, MAP3K2, HSPA4L, HEATR1, MFSD6, NEK7, PTENP1,
CCT6A, SEMA4D, HSPA5, TFCP2L1, MOXD1, ULBP2, SH3GLB1, CTSE, METAP2, NPM1, NR3C1, CSNK1A1, ADNP, SEC24D, SNX5, DDX3X, PTAFR, SEPTIN2, UBE2D2, SF3B1, SPTLC1, SEMA4A, SCTR, C11orf58, NARS1
